Organism: Homo sapiens
Source: Harmonizome dataset LINCS L1000 CMAP Signatures of Differentially Expressed Genes for Small Molecules
Set type: small molecule perturbation
Association: gene-small molecule associations by differential expression of gene following small molecule perturbation
Measurement: gene expression by L1000 assay

Increased expression (45):
1060P11.3, AHNAK2, ANXA3, ASCL1, CDKN1A, CHERP, CNPY3, CXCL1, CXCL2, CXCL3, CXCL8, DDB2, DKK1, DUSP3, EEF1D, EPCAM, FOLR1, FOSB, FOSL1, GEM, GNPDA1, H2BC8, HBEGF, HSPA6, HSPH1,
INPP1, ITPRID2, KLF10, LAMC2, LCN2, NFKBIA, PCSK1, PGGHG, PGLS, PRR7, RAB31, RFX5, S100A12, SLC19A2, SLC6A14, SOX9, TNFRSF10B, TPP1, VAT1, ZMAT3

Decreased expression (69):
- COL11A1 (collagen type XI alpha 1 chain)
- MYBPC1 (myosin binding protein C1)
- LBH (LBH regulator of Wnt signaling pathway)
- TCF4 (transcription factor 4)
- ITM2A (integral membrane protein 2A)
- SOX11 (SRY-box transcription factor 11)
- HOPX (HOP homeobox)
- SULF1 (sulfatase 1)
- NID2 (nidogen 2)
- IFIT1 (interferon induced protein with tetratricopeptide repeats 1)
- FBN1 (fibrillin 1)
- EFEMP1 (EGF-like fibulin extracellular matrix protein 1)
- AKR1C3 (aldo-keto reductase family 1 member C3)
- MX1 (MX dynamin like GTPase 1)
- COL5A2 (collagen type V alpha 2 chain)
- IFI44L (interferon induced protein 44 like)
- COL6A2 (collagen type VI alpha 2 chain)
- THY1 (Thy-1 cell surface antigen)
- FBLN1 (fibulin 1)
- PLCB1 (phospholipase C beta 1)
- THBS2 (thrombospondin 2)
- TPM1 (tropomyosin 1)
- BNIP3L (BCL2 interacting protein 3 like)
- TIMP3 (TIMP metallopeptidase inhibitor 3)
- FN1 (fibronectin 1)
- COL1A1 (collagen type I alpha 1 chain)
- IGFBP5 (insulin like growth factor binding protein 5)
- CENPU (centromere protein U)
- FGFR3 (fibroblast growth factor receptor 3)
- CDC45 (cell division cycle 45)
- PLEKHM1 (pleckstrin homology and RUN domain containing M1)
- COL1A2 (collagen type I alpha 2 chain)
- STMN1 (stathmin 1)
- UCHL1 (ubiquitin C-terminal hydrolase L1)
- LY96 (lymphocyte antigen 96)
- CSRP2 (cysteine and glycine rich protein 2)
- DERA (deoxyribose-phosphate aldolase)
- SOBP (sine oculis binding protein homolog)
- MPC2 (mitochondrial pyruvate carrier 2)
- ST3GAL5 (ST3 beta-galactoside alpha-2,3-sialyltransferase 5)
- PDGFRL (platelet derived growth factor receptor like)
- LRRC17 (leucine rich repeat containing 17)
- AKR1C2 (aldo-keto reductase family 1 member C2)
- SPRED2 (sprouty related EVH1 domain containing 2)
- CYB5A (cytochrome b5 type A)
- IQGAP2 (IQ motif containing GTPase activating protein 2)
- RAP1GAP (RAP1 GTPase activating protein)
- CA12 (carbonic anhydrase 12)
- DCN (decorin)
- EPHX1 (epoxide hydrolase 1)
- AUTS2 (activator of transcription and developmental regulator AUTS2)
- PDGFRA (platelet derived growth factor receptor alpha)
- DEPP1 (DEPP autophagy regulator 1)
- FGG (fibrinogen gamma chain)
- CDH11 (cadherin 11)
- COLEC12 (collectin subfamily member 12)
- ZEB1 (zinc finger E-box binding homeobox 1)
- TF (transferrin)
- PEG3 (paternally expressed 3)
- SPARC (secreted protein acidic and cysteine rich)
- GAS1 (growth arrest specific 1)
- FSTL1 (follistatin like 1)
- PPP1R3C (protein phosphatase 1 regulatory subunit 3C)
- AKR1C1 (aldo-keto reductase family 1 member C1)
- CLEC2B (C-type lectin domain family 2 member B)
- WNT5A (Wnt family member 5A)
- CD99 (CD99 molecule (Xg blood group))
- LAMA4 (laminin subunit alpha 4)
- POLE2 (DNA polymerase epsilon 2, accessory subunit)

Set: BRD-A06352508_SB 218078_A549_24.0_h_10.0_um
